Organism: Homo sapiens
Source: Enrichr library RNAseq Automatic GEO Signatures Human
Set type: genes differentially expressed between conditions of a GEO RNA-seq study

Up-regulated or higher (250):
GNB4, SLC1A1, NPTX1, SHC1, ZNF114, PYCR2, EIF5A2, GAL, FGF1, MAL, CARD19, GLYR1, ACAN, EEF1AKMT3, MAB21L1, VASP, RASSF3, KHDRBS3, ROBO4, ANP32E, MINDY4, MTMR9, ZNF710, SLC25A15, PALD1,
TTC9, ASPRV1, SERPINB1, RAC2, LPXN, CAPN2, SACK1A, DIRAS3, NECAP1, PI15, ICAM3, UQCC4, AGPAT5, CMTM7, OTUD6B, RGS16, CFAP157, CNFN, PAEP, MAB21L4, POFUT4, PTK6, RNF125, ATP12A, PFKFB3,
SH2D2A, SLC16A6, NIBAN2, BRINP2, ISG20, KRR1, CAMK2N1, CALB1, ZNF365, FNDC3A, EHD4, POLR3G, CIB1, PDGFB, TRIP13, DCAF7, TNS4, TRMT6, WWTR1, ANO7, CORO2A, PKIB, NKD2, LCE1E, GNG4,
DCLK1, FAM25A, SYTL5, TIMCC, SBSPON, DEPP1, TFB1M, KNSTRN, DNTTIP1, FBXL16, PDSS1, ENC1, ANXA2, CYB5R2, BAIAP2L2, EXTL1, HAS2, TWIST2, KLHL21, GPAT3, PNP, PGP, XPNPEP1, ZNF511, CDC42EP2,
GUCY1B1, KLK10, EEF1A2, WRNIP1, DEFB103B, GALE, CCNA1, NACC2, LEMD1, CALB2, ACP7, MAOA, GABRA2, CYGB, DOK7, SERPINB2, MUC5AC, FNDC4, CRCT1, STX2, TUBB4B, IKZF2, DBNDD1, LCE3E, ZNF689,
UHMK1, CARNMT1, LCE3D, RAET1L, PCBP3, PPARD, TTC39A, WNK2, TRIOBP, ZPLD1, ETHE1, TMEM169, NALF2, ACY1, INPP4B, NUP35, KRT75, PPM1K, KRT18, ANKRD46, RHOF, STC1, RUNDC3B, KRT8, SLC5A1,
PPP1R1B, THAP4, SH3BP1, ATG16L1, SPRR2D, EPHX4, EDNRB, IAH1, TM4SF19, SHC4, CAST, ARC, RNASE1, TMEM64, AC127070.1, KCTD14, ATG4B, STAMBPL1, SEPTIN9, ARID3B, TMEM121, KPRP, IL33R, NT5DC4, SOX8,
STK4, SNTB1, PLPP4, AQP5, KLHDC8A, APOBEC3A, PDLIM2, NOP16, FAM107B, RTKN2, SEC14L2, INKA1, RGS19, TFCP2L1, SNCB, OTUB2, CRHR1, DNAJC5, IFNGR2, CEACAM6, SREK1IP1, LANCL1, MID1IP1, PLA2G4E, TRIP10,
PNMA2, DHRS9, SMOX, SPRY1, PRR9, TMCC3, MEX3C, CYRIB, PTPN3, EVA1A, ARHGEF9, UPP1, KRAS, MLX, COL2A1, PRSS22, TMEM163, GMPPB, PADI1, RPL23AP82, CBLC, MBLAC2, ARHGAP18, PLCXD1, S100A7,
WFDC3, NR4A1, GNE, NFKB2, MSTO1, RAB20, DCLRE1B, LYPD5, SPRR1A, SCNN1D, PTPN22, IL1A, LANCL3, KLHL42, ST3GAL4, SYDE1, E2F5, HYAL1, POLR3H, RFK, SCNN1G, APCDD1L, KHSRPP1, KIF1A, CAV1

Down-regulated or lower (250):
PABPC4L, ZNFX1, HLA-V, ZNF436, ZSCAN16, PDZD2, MED13, CASK, INPP5B, NAV2, RAD21, JAK1, LMAN2L, TAOK3, ABCC2, PRRG4, KSR1, C1orf226, STIMATE, WASHC2C, LRIF1, TENT4A, ICOSLG, PARP14, TIAM2,
FBXW10B, POLR2A, TJP1, AP000769.1, MORC4, SFMBT2, GPR75, ELOVL5, AC240274.1, ZZEF1, DSEL, WI2-1896O14.1, HS6ST1, C21orf91, TP53BP2, MAML2, FAM171B, SMO, SPTLC3, ARHGAP42, DHFR, AMOT, CD36, ZNF711, RABGAP1,
NAA16, TRIM6, PGGHG, CBX2, MUM1, ST6GAL1, SACK1D, NLRC5, GOLGA6L9, IER5, DGKD, POGZ, HSPA7, SOX4, DNHD1, PLEKHG4B, ATOSA, CEP164, FBXW10, DAPK1, TNIP3, CLCN4, NFATC3, GLE1, PPP4R3A,
BRAF, C2CD5, TRANK1, SECTM1, BBC3, UBA7, PLSCR4, ZC3HAV1, BTG3, TMEM97, PLXNA2, PARD3, ADNP2, UBE3B, EPGN, SMG8, CENATAC, ZNF879, YTHDC1, SLC39A1, HSPA1B, TMT1A, LHFPL2, JMJD1C, DOCK10,
USP30, BRD3, BRD1, DTX2, SLC34A2, BCO2, HSP90AA1, BTN2A2, ITPKB, ZNF195, CBFA2T2, ESR1, ZNF674, ARG2, KLHL25, PPP1R12B, CPEB3, STOX2, SYNRG, TAF15, FRMD4A, CYP1B1, HSPA1A, POM121C, RSBN1L,
PHF20, ENGASE, ZNF189, CNGB1, ARID5B, PPM1L, EPHA3, CREB3L4, CLU, NBPF1, PRDM2, BEND7, PAPLN, CCDC126, SMAD1, NBPF11, SOD2, PROX1, COBL, GAL3ST4, EDN1, LIMCH1, ZNF304, MTMR3, ZNF518B,
GLI3, TSPYL2, CHI3L2, XPC, SUFU, NEB, MED13L, RP11-385D13.1, CFB, WASHC2A, GBA1, SETD2, ASAP3, TENT5A, COL1A2, CGAS, NBPF3, KITLG, NTN4, MVB12B, SYNM, GPBP1, EPHX1, ACTBL2, MYO6,
NBPF12, DHRS3, NCOA2, SNRK, MAP7, ZNF765, HECTD4, ACVR1C, GOLM1, SYTL2, NIBAN1, NOTCH1, CCL2, MARVELD3, PPM1D, ARID1B, RETREG1, TNFAIP2, UBE4B, KIF1B, HSPA6, FNIP2, SLC8B1, WHRN, KALRN,
ZNF184, CREBBP, GPRASP1, FBXW7, GM2A, CPT1C, FBXO34, PHIP, PLEKHO1, PCSK5, CLN3, CLSTN3, CHDH, JADE3, ADAMTSL3, DNAJA4, IGFBP4, RASAL2, SERPINH1, SPECC1, CDKN2B, CYLD, NCALD, PCDH9, CXCL12,
NHLH1, ABHD3, SAA1, ZNF761, PSG9, DLC1, GBP2, GKAP1, SOCS7, COL1A1, DNAJA1, RLF, KANSL1, CMIP, KDM6A, LAMP3, HSPH1, FERMT3, B4GAT1, ALPK3, KDM5A, SPTAN1, NID1, EFNA5, ACACB

Set: Igf1R Raf1 G12V Samples GSE83083 3
Study: GSE83083
